# Abiraterone acetate_NCI-H1573

Organism: Homo sapiens
Source: Harmonizome dataset Tahoe Therapeutics Tahoe 100M Perturbation Atlas
Set type: drug perturbation
Association: gene-drug perturbation associations by differential expression of gene following drug perturbation
Measurement: gene expression by RNA-seq

Abiraterone acetate perturbation in NCI-H1573 cell line (Tahoe Therapeutics)

Increased expression (100):
- NDRG1 (N-myc downstream regulated 1)
- ERO1A (endoplasmic reticulum oxidoreductase 1 alpha)
- ARRDC3 (arrestin domain containing 3)
- FAM13A (family with sequence similarity 13 member A)
- GNPDA1 (glucosamine-6-phosphate deaminase 1)
- PLEC (plectin)
- SMAD3 (SMAD family member 3)
- FHIP1A (FHF complex subunit HOOK interacting protein 1A)
- PTPRJ (protein tyrosine phosphatase receptor type J)
- NAMPT (nicotinamide phosphoribosyltransferase)
- IGFBP3 (insulin like growth factor binding protein 3)
- LAMB3 (laminin subunit beta 3)
- KMT2E (lysine methyltransferase 2E (inactive))
- CES1 (carboxylesterase 1)
- LRP1B (LDL receptor related protein 1B)
- EGR1 (early growth response 1)
- CCNL1 (cyclin L1)
- SLCO4A1 (solute carrier organic anion transporter family member 4A1)
- PDE8A (phosphodiesterase 8A)
- EIF4H (eukaryotic translation initiation factor 4H)
- CYP24A1 (cytochrome P450 family 24 subfamily A member 1)
- TSC22D2 (TSC22 domain family member 2)
- KCMF1 (potassium channel modulatory factor 1)
- SMTN (smoothelin)
- NGLY1 (N-glycanase 1)
- DDIT4 (DNA damage inducible transcript 4)
- VOPP1 (VOPP1 WW domain binding protein)
- TNIP1 (TNFAIP3 interacting protein 1)
- SEMA4B (semaphorin 4B)
- NR4A1 (nuclear receptor subfamily 4 group A member 1)
- PTPN12 (protein tyrosine phosphatase non-receptor type 12)
- KDM6A (lysine demethylase 6A)
- WDR45B (WD repeat domain 45B)
- NPTN (neuroplastin)
- BCL9L (BCL9 like)
- SHB (SH2 domain containing adaptor protein B)
- ARID2 (AT-rich interaction domain 2)
- PHF21A (PHD finger protein 21A)
- HELZ (helicase with zinc finger)
- LMO7 (LIM domain 7)
- MIDEAS (mitotic deacetylase associated SANT domain protein)
- ADGRF1 (adhesion G protein-coupled receptor F1)
- IFNGR2 (interferon gamma receptor 2)
- SREBF2 (sterol regulatory element binding transcription factor 2)
- SLC2A1 (solute carrier family 2 member 1)
- BHLHE40 (basic helix-loop-helix family member e40)
- MXI1 (MAX interactor 1, dimerization protein)
- GRB10 (growth factor receptor bound protein 10)
- MSN (moesin)
- ARL8B (ARF like GTPase 8B)
- RIN2 (Ras and Rab interactor 2)
- MGAT5 (alpha-1,6-mannosylglycoprotein 6-beta-N-acetylglucosaminyltransferase)
- AFF1 (ALF transcription elongation factor 1)
- SLC6A6 (solute carrier family 6 member 6)
- PER1 (period circadian regulator 1)
- LAMA5 (laminin subunit alpha 5)
- UBE2O (ubiquitin conjugating enzyme E2 O)
- LOC112694756 (uncharaterized LOC112694756)
- GPRC5A (G protein-coupled receptor class C group 5 member A)
- HUWE1 (HECT, UBA and WWE domain containing E3 ubiquitin protein ligase 1)
- VEGFA (vascular endothelial growth factor A)
- PPP1R15A (protein phosphatase 1 regulatory subunit 15A)
- ANXA1 (annexin A1)
- STC2 (stanniocalcin 2)
- MAP4K4 (mitogen-activated protein kinase kinase kinase kinase 4)
- RUNX1 (RUNX family transcription factor 1)
- SCNN1A (sodium channel epithelial 1 subunit alpha)
- FAM117B (family with sequence similarity 117 member B)
- UBA6 (ubiquitin like modifier activating enzyme 6)
- OGT (O-linked N-acetylglucosamine (GlcNAc) transferase)
- TRIO (trio Rho guanine nucleotide exchange factor)
- NUP58 (nucleoporin 58)
- DYRK1A (dual specificity tyrosine phosphorylation regulated kinase 1A)
- RBPJ (recombination signal binding protein for immunoglobulin kappa J region)
- MYO1B (myosin IB)
- CELSR1 (cadherin EGF LAG seven-pass G-type receptor 1)
- BIRC3 (baculoviral IAP repeat containing 3)
- MAL2 (mal, T cell differentiation protein 2)
- ANO6 (anoctamin 6)
- NFKBIZ (NFKB inhibitor zeta)
- AGRN (agrin)
- NCKAP1 (NCK associated protein 1)
- DDIT3 (DNA damage inducible transcript 3)
- QKI (QKI, KH domain containing RNA binding)
- NAB2 (NGFI-A binding protein 2)
- NDUFV2 (NADH:ubiquinone oxidoreductase core subunit V2)
- MPZL2 (myelin protein zero like 2)
- KDM6B (lysine demethylase 6B)
- TPD52 (tumor protein D52)
- HNRNPU (heterogeneous nuclear ribonucleoprotein U)
- MAFF (MAF bZIP transcription factor F)
- PPP1R15B (protein phosphatase 1 regulatory subunit 15B)
- BAZ2A (bromodomain adjacent to zinc finger domain 2A)
- CLMN (calmin)
- ITGB5 (integrin subunit beta 5)
- RHOV (ras homolog family member V)
- TMEM45B (transmembrane protein 45B)
- FBXL5 (F-box and leucine rich repeat protein 5)
- NCOA3 (nuclear receptor coactivator 3)
- MCL1 (MCL1 apoptosis regulator, BCL2 family member)

Decreased expression (100):
GAPDH, UBC, EGFR, HSP90B1, TMSB10, HSPA5, MT2A, PTMA, TPT1, RPS27A, ASPH, ENO1, TXNRD1, STAT1, RPS3, S100A10, CEACAM6, PDE4D, RPS24, CANX, RPS25, AHNAK, RPS8, RPLP1, LAMC2,
LDHA, CAV1, RPL37A, ANKRD12, RPL31, HSP90AA1, MYL12A, KRT18, RPL19, SEC61G, RAB1A, FTL, OSMR, PATJ, TOP1, CTNND1, RPS6, TMTC2, ACTG1, KCNMA1, ARPC2, STC1, PPFIA1, CTNNA1, ASH1L,
PKM, HERC4, PRRC2C, GRAMD1B, RPL34, RPS12, NAP1L1, BZW1, PDIA3, RPS23, USP34, HLA-B, EIF1, AKAP12, DNAJC3, RPL35A, ITGA2, GOLGA4, SEC31A, GOLGB1, MYO1D, RPL23, SENP5, RPS17, TRIM56,
SEPTIN2, PTGS2, RPL26, EIF2AK2, RPLP0, SMYD3, RPL9, DSCAM, ANKHD1, RPL8, RPL5, NPM1, YWHAZ, TBC1D22A, YWHAB, RPL4, RABGEF1, VCL, MON2, LANCL2, RPL12, HSP90AB1, AGAP1, IFI6, RPL11
